Gene set: Klf5 Muscle-Specific Cooperation Myod GSE80812 1
Species: Mus musculus
Database: Enrichr library RNAseq Automatic GEO Signatures Mouse
Study: GSE80812
Set type: genes differentially expressed between conditions of a GEO RNA-seq study

Up-regulated or higher (250):
Gm3055 Rybp Rbm4b Slc7a14 Lyst Rex1bd Gm28042 Gm16223 Tg Gkap1 Pde6h Kitl Tent5a Gdpgp1 Gm6741 Fanca Crtc2 Ncald Fzd8 Tanc1 Dph7 Pptc7 Rnf149 Nabp1 Zfpm2
Acsl1 Stap2 Olfm1 Pask Lnx2 Fndc9 Gm11879 Col4a2 Col11a1 Cars2 Hacd4 Gal3st3 M1ap Rps6ka1 Rassf5 B430305J03Rik Gm29666 Eya1 Kcnab1 Tcaim GM21967 Il1r1 Col4a1 Epb41l5 Sntb2
Dpp10 Atp6v1a Hddc3 Uri1 Chrac1 Scarf2 Sord Ttc8 Pde6a St7 Cep63 Fam133b Emc10 C8g Cd27 Pawr Pla2g4c Dnajb14 Mims2 Mpdz Serpinb9c Vegfc Nr3c1 Uvrag Dhrs7b
Cpt1c Sec22b Sh2b3 Drc2 B430203G13Rik Hsd3b2 Rab43 Kdsr AA414768 G430049J08Rik Mest Cmc2 Hp1bp3 Il17ra Mmp12 Prph Bcl2l11 Gm13722 Dnmt3b Ncbp3 Pcx Efna5 Pi4kb Map3k5 Muc6
Mycbp2 Arl6ip6 Mcm9 Sox8 Tmem254 H2az2 Nnat Zcchc17 Dynlt1-ps1 Tfap2c Zfp512 GM13225 Fbxl9 Meaf6 Med17 Herc6 Kif21a Carf Pik3r5 Lix1 Cptp D7Ertd443e Cyp39a1 Macc1 Dtx3l
Fbxl4 Gm43064 Upb1 Echs1 Gin1 Adi1 Enox1 Khdrbs3 Mmp17 Umad1 Zfp750 Guk1 Prdm8 Tnrc18 Hs3st3a1 Pkd2 Ints7 Cd28 Bud13 Peg10 Pla2g4e Nxpe5 Ndst4 GM21750 Ca2
Osr1 3110001I22RIK Gm5403 Klhl36 Nfib Cpa6 Ak5 Masp2 Insc Rfc4 Slc25a35 Gm37102 Cr1l Adgrf5 Echdc3 Sulf2 Srpx2 Nt5c2 Shc4 Gon4l Efhd2 Sco2 Fdx1 Aup1 Prxl2a
Tomm34 Gm42857 Ppih Pex39 Fam229b Zfhx4 GM21962 Papss2 Ogfrl1 C4bp Hscb E130308A19Rik Rhoj Fzd4 Sv2a Gm14735 Cotl1 Slc60a2a Lpl Tmem265 Rasgrp3 Ptpn18 Ces2b Zfp119b Gm3052
Tmem135 GM10720 Bcl2 Osgin1 Uty Mcam Mettl24 Zfp444 L3mbtl3 Mllt3 Parp8 Cyb5a Thsd7a Psrc1 Mettl4 Gm28778 Nrp2 Plekhg4 Osbpl10 Slc9a7 Zfp61 2310009B15Rik Hmcn2 Zfp169 Ankrd49
Tmppe Cbx7 Fgf9 Gbp10 Dnaaf3 Snx21 Sclt1 Unkl Zfp398 Txnrd2 Prickle2 Tmeff2 P3h2 GM17555 Nwd1 Lekr1 Auts2 Ccno Pmp22 Vcam1 Hdx Acbd6 Cxcl5 GM10801 Sobp

Down-regulated or lower (250):
2200002D01Rik, Ackr3, Actl6a, Actr3, Adam15, Adam8, Adgrg2, Adora2b, Aifm2, Ankib1, Ankrd33b, Ankzf1, Antxr1, Arf2, Arhgap45, Arhgdib, Arpc4, As3mt, Asah2, Asb6, Aste1, Atic, Avil, B4galt7, Bach1,
Bcap29, Bhlhb9, Bmp2k, Bnip3, Boc, Brd3, C9orf72, Cbx6, Cd34, Cd81, Cdc42ep2, Cdc42se2, Cercam, Cert1, Ch25h, Ckb, Clasp2, Clmn, Cln8, Clta, Cnnm4, Cog3, Coq5, Cox18, Cryab,
Cryz, Csnk1e, Cyp27a1, Dbh, Dcaf1, Dcaf17, Dcun1d4, Ddi2, Dnajc14, Dus2, Dusp10, Dusp18, Dynap, Egln3, Ehd1, Eno2, Ephb2, Epn2, Exoc5, F11r, Fam241b, Faxc, Fgfrl1, Fkbp1b, Fmnl1,
Fras1, Fstl3, Fundc1, Galnt18, Galnt7, Gdf11, Gfm1, Gm10171, Gm13835, Gm14137, Gm14434, Gm16042, Gm18609, Gm28661, Gm7336, Gopc, Gpatch11, Gpc2, Gpi1, Gpr137c, Gprc5a, Grpel1, Grtp1, Gstm5, Has1,
Hbegf, Higd1a, Hlcs, Hyal2, Igfbp6, Il20rb, Il33, Inava, Itga6, Itgb4, Jam2, Jmjd7, Klf11, Klf5, Krt80, Lamb3, Lcat, Lig3, Lrrc75a, Lurap1, Lzic, Maff, Manea, Map2k1, Mapk6,
Mark3, Lpcat4, Mfsd8, Mgarp, Mlec, Mon1a, Mrtfa, Msln, Myo1c, N4bp3, Naa60, Nbeal2, Ncs1, Ndrg1, Ngef, Nme7, Nos2, Npnt, Nt5dc3, Nt5e, Oaf, Ocln, Osgepl1, Otud4, Ovca2,
P3h4, P4ha2, Pafah1b2, Palm, Pcbd1, Pde2a, Pdk1, Pex14, Phldb3, Pkp1, Plcg2, Plekhn1, Plod1, Plppr3, Pnpo, Pold4, Ppip5k2, Ppp1r13l, Prag1, Prkca, Prkg1, Prss36, Pstpip1, Ptch1, Ptgdr,
Pthlh, Ptprf, Pus7, Rab10, Rab11fip1, Rab30, Rab8b, Rabl6, Rap1a, Rbm41, Rcan1, Rcor2, Rhob, Rhou, Rmdn3, Rnf113a2, Rusc2, Sack1h, Sap18b, Selenot, Sema4f, Serpinb6a, Serpinb6b, Serpinb9, Sgcd,
Slc16a3, Slc22a21, Slc25a29, Slc25a36, Slc35e4, Slc37a4, Slc39a3, Slc5a5, Slk, Snx27, Sorcs2, Sox11, Sox12, Spink10, Spryd4, Sptbn4, Srp54a, Rp2, Suox, Tcf23, Tead2, Tektip1, Tfg, Tigit, Tmcc3,
Tmem132a, Tmem151a, Tmem171, Tmem45a, Tmem65, Tmx3, Tnfrsf22, Trabd2b, Trpm5, Tssc4, Ttll1, Uba3, Ubash3b, Ube2k, Uck2, Vamp7, Vasn, Vav2, Vldlr, Vma12, Xpnpep2, Ywhaz, Zbed6, Zc3h11a, Zfp524
